Organism: Homo sapiens
Source: Enrichr library Diabetes Perturbations GEO 2022
Set type: genes differentially expressed in disease samples or models against controls
Resource: https://appyters.maayanlab.cloud/#/Gene_Expression_T2D_Signatures

Up-regulated or higher (189):
FBLN2, AKAP11, PTPRG, AGAP1, CNNM1, MAP9, SCD, ALG10, CD248, NPTX1, ASPNAT, DNAJC12, COL4A3, POLR3G, DSC1, TBC1D3C, KIR2DS4, GCNT7, ADGRF3, GOLGA8Q, KAT6B, LY75-CD302, FABP3, SCN3A, TIFAB,
IQSEC3, TAS2R14, GLIS3, AFF3, RAG1, FAM169A, LGALS9C, SORCS3, YY2, ZNF573, CNR1, NYNRIN, ADAMTS1, RIMBP3C, RAB39A, SPIN4, DACT1, SLC12A2, NRCAM, DLL1, MEST, ZNF559-ZNF177, NHS, F8A3, DTHD1,
PTPRM, MOCS1, NUAK1, PRRT1, TMEM51, AJAP1, ADORA1, FKBP10, LRFN2, PER3, ZNF577, NPIPA2, SGMS2, GREM2, USP43, ZNF709, NBEA, MMP11, RAPH1, WNT8B, KRT72, ZNF578, TFCP2L1, COL4A4, TTC24,
ZNF469, SIK1, KLHL3, NPIPB9, CRYBG3, BACH2, CLEC4F, FZD6, GPRC5B, DTNA, MRC1, NINL, ZNF490, SCML1, ZBTB41, TNFRSF21, AQP11, BNC2, SLC4A10, MEX3C, SPRY1, EPHA2, PPAT, UTP20, MBNL2,
CAMSAP2, PCDHGB5, NCR3LG1, LDB2, ZNF572, CNTF, CENPQ, DGKK, ZBTB16, CDH2, TRO, SIGLEC12, OR2C3, CARNMT1, DDX3Y, RAD54B, GOLGA8N, KIF21A, KIR2DL1, TMTC1, ENPP4, AHI1, DSP, EDAR, AGAP9,
SCARA5, COL6A1, LMLN, ARL17A, TM4SF19, RGPD8, ADIRF, EML5, MFAP4, ZNF736, WDR88, UGT2B11, KRT73, COLGALT2, KLHL15, FMN1, B4GALT6, TUB, ATP8A2, CACHD1, ZNF502, ULBP3, LINGO2, GUCY2D, CNKSR2,
APBA1, PLAG1, POC1B-GALNT4, CUX2, XKRX, PLXNA4, DPY19L2, KLHL11, DYNC2H1, FOXO3B, EHHADH, WWC2, PALLD, DAB2IP, ARHGAP42, GAS1, MIER3, MMP28, PLEKHG1, LRRN3, CCER2, MTFR1, DOK6, ENPP2, CDCA2,
NUTM2E, GPR135, MDGA1, KIR3DL2, ANKRD61, TICAM2, MTUS1, PM20D1, VIT, NRIP1, KIR3DS1, SDK2, EPPK1, SLC4A4

Gene set: GSE114192 Diabetes Romania Hs WholeBlood
Study: GSE114192
